Nafamostat (mesylate)_C32
Homo sapiens, Harmonizome dataset Tahoe Therapeutics Tahoe 100M Perturbation Atlas

Nafamostat (mesylate) perturbation in C32 cell line (Tahoe Therapeutics)

Set type: drug perturbation
Association: gene-drug perturbation associations by differential expression of gene following drug perturbation
Measurement: gene expression by RNA-seq

Increased expression (100):
- CD74 (CD74 molecule)
- HSP90AB1 (heat shock protein 90 alpha family class B member 1)
- EGR1 (early growth response 1)
- RBM39 (RNA binding motif protein 39)
- RPL4 (ribosomal protein L4)
- VGF (VGF nerve growth factor inducible)
- PRRC2C (proline rich coiled-coil 2C)
- RPS2 (ribosomal protein S2)
- BRD2 (bromodomain containing 2)
- SRRM2 (serine/arginine repetitive matrix 2)
- RBM25 (RNA binding motif protein 25)
- PPP1R15A (protein phosphatase 1 regulatory subunit 15A)
- AKAP9 (A-kinase anchoring protein 9)
- YWHAG (tyrosine 3-monooxygenase/tryptophan 5-monooxygenase activation protein gamma)
- LOC102724023 (glutamine amidotransferase class 1 domain containing 3B)
- HNRNPDL (heterogeneous nuclear ribonucleoprotein D like)
- SERPINA3 (serpin family A member 3)
- JUN (Jun proto-oncogene, AP-1 transcription factor subunit)
- EIF1 (eukaryotic translation initiation factor 1)
- MIDEAS (mitotic deacetylase associated SANT domain protein)
- RPS12 (ribosomal protein S12)
- ENO1 (enolase 1)
- IGFBP3 (insulin like growth factor binding protein 3)
- POM121C (POM121 transmembrane nucleoporin C)
- EEF2 (eukaryotic translation elongation factor 2)
- SEM1 (SEM1 26S proteasome subunit)
- SRSF11 (serine and arginine rich splicing factor 11)
- HNRNPA1 (heterogeneous nuclear ribonucleoprotein A1)
- TOP1 (DNA topoisomerase I)
- SET (SET nuclear proto-oncogene)
- KTN1 (kinectin 1)
- PABPC1 (poly(A) binding protein cytoplasmic 1)
- FOSB (FosB proto-oncogene, AP-1 transcription factor subunit)
- LUC7L3 (LUC7 like 3 pre-mRNA splicing factor)
- DHFR (dihydrofolate reductase)
- EIF3A (eukaryotic translation initiation factor 3 subunit A)
- ANKZF1 (ankyrin repeat and zinc finger peptidyl tRNA hydrolase 1)
- SEMA3B (semaphorin 3B)
- SREK1 (splicing regulatory glutamic acid and lysine rich protein 1)
- RSRC2 (arginine and serine rich coiled-coil 2)
- TMF1 (TATA element modulatory factor 1)
- EZR (ezrin)
- RB1CC1 (RB1 inducible coiled-coil 1)
- VCL (vinculin)
- RPS15A (ribosomal protein S15a)
- TPM3 (tropomyosin 3)
- APLP2 (amyloid beta precursor like protein 2)
- UBXN4 (UBX domain protein 4)
- LRRC23 (leucine rich repeat containing 23)
- SON (SON DNA and RNA binding protein)
- CAMTA1 (calmodulin binding transcription activator 1)
- EIF4H (eukaryotic translation initiation factor 4H)
- TMEM255B (transmembrane protein 255B)
- ARL15 (ARF like GTPase 15)
- RPL17-C18orf32 (RPL17-C18orf32 readthrough)
- RPS18 (ribosomal protein S18)
- ATF4 (activating transcription factor 4)
- SRRM1 (serine and arginine repetitive matrix 1)
- PIK3C3 (phosphatidylinositol 3-kinase catalytic subunit type 3)
- BCLAF1 (BCL2 associated transcription factor 1)
- PFKFB3 (6-phosphofructo-2-kinase/fructose-2,6-biphosphatase 3)
- NQO1 (NAD(P)H quinone dehydrogenase 1)
- PPFIBP1 (PPFIB scaffold protein 1)
- ATP11A (ATPase phospholipid transporting 11A)
- NFE2L1 (NFE2 like bZIP transcription factor 1)
- MYH9 (myosin heavy chain 9)
- ENO2 (enolase 2)
- CHD9 (chromodomain helicase DNA binding protein 9)
- VMP1 (vacuole membrane protein 1)
- RAD51B (RAD51 paralog B)
- RPS3 (ribosomal protein S3)
- PRRC2A (proline rich coiled-coil 2A)
- CEACAM1 (CEA cell adhesion molecule 1)
- RPL18 (ribosomal protein L18)
- OSBPL8 (oxysterol binding protein like 8)
- HLA-A (major histocompatibility complex, class I, A)
- DNAJB6 (DnaJ heat shock protein family (Hsp40) member B6)
- BNIP3 (BCL2 interacting protein 3)
- NFKBIZ (NFKB inhibitor zeta)
- RPL3 (ribosomal protein L3)
- NOP58 (NOP58 ribonucleoprotein)
- IER2 (immediate early response 2)
- NRP2 (neuropilin 2)
- POLR2A (RNA polymerase II subunit A)
- RPL36 (ribosomal protein L36)
- NFIX (nuclear factor I X)
- IWS1 (interacts with SUPT6H, CTD assembly factor 1)
- IFRD1 (interferon related developmental regulator 1)
- CTNNB1 (catenin beta 1)
- TAF1D (TATA-box binding protein associated factor, RNA polymerase I subunit D)
- PER1 (period circadian regulator 1)
- RPL26 (ribosomal protein L26)
- SRSF4 (serine and arginine rich splicing factor 4)
- SLC6A6 (solute carrier family 6 member 6)
- NRDC (nardilysin convertase)
- SARNP (SAP domain containing ribonucleoprotein)
- DIAPH1 (diaphanous related formin 1)
- NR4A1 (nuclear receptor subfamily 4 group A member 1)
- N4BP2L2 (NEDD4 binding protein 2 like 2)
- ATRX (ATRX chromatin remodeler)

Decreased expression (100):
GAPDH FN1 HSPA5 NAMPT GPC6 SERPINE2 IMMP2L VIM TANC2 NDRG1 PGK1 PDIA4 PDIA3 HIF1A MKLN1 AHNAK MAGI2 NUCKS1 CD109 RHEB SRPK2 S100A6 UBE2H NPC1 IFI16
CANX UBC ACTG1 TMEM123 IER3 SFTPA2 CALU RYBP TNNC1 CDC73 PTPN14 SLC25A36 TPT1 COG5 VDAC1 PTK2 P4HA1 CTSD CNOT2 PXMP2 TRIM2 A2M FYN PITPNC1 NT5C3A
ERO1A TAC4 FOXJ3 MDM2 FMNL2 CHSY1 GBE1 LDHA ANXA2 NEDD4L UBR5 RBMS3 PJA2 TIMP3 NHSL1 ITGB3 TAGLN2 RHOA S100A10 PTGS2 PTPN12 ARID2 VGLL4 BIRC2 TMTC2
RTN4 GLG1 PLA2G4A TBL1XR1 UHMK1 CUX1 SDC2 PTPRM LGALS3 RAD21 EXT1 APP SLC5A3 TANC1 UGP2 S100A9 MTPN INPP5F ZDHHC20 SSBP2 GIT2 MEF2A GNAQ TMEM263 YWHAZ
